Set: BRD-K51313569_palbociclib_LNCAP_3_h_3.33_um
Species: Homo sapiens
Database: Harmonizome dataset LINCS L1000 CMAP Signatures of Differentially Expressed Genes for Small Molecules
Set type: small molecule perturbation
Association: gene-small molecule associations by differential expression of gene following small molecule perturbation
Measurement: gene expression by L1000 assay

Increased expression (34):
- 1060P11.3
- ARMCX3 (armadillo repeat containing X-linked 3)
- BLNK (B cell linker)
- CAVIN2 (caveolae associated protein 2)
- CCL4 (C-C motif chemokine ligand 4)
- CDC20 (cell division cycle 20)
- CDKN2A (cyclin dependent kinase inhibitor 2A)
- CHST15 (carbohydrate sulfotransferase 15)
- CX3CL1 (C-X3-C motif chemokine ligand 1)
- CX3CR1 (C-X3-C motif chemokine receptor 1)
- CXCL12 (C-X-C motif chemokine ligand 12)
- EDNRB (endothelin receptor type B)
- FAXDC2 (fatty acid hydroxylase domain containing 2)
- FHL1 (four and a half LIM domains 1)
- GPM6B (glycoprotein M6B)
- HBD (hemoglobin subunit delta)
- HSPA6 (heat shock protein family A (Hsp70) member 6)
- ID1 (inhibitor of DNA binding 1)
- JCHAIN (joining chain of multimeric IgA and IgM)
- KRT8 (keratin 8)
- MFAP4 (microfibril associated protein 4)
- MPPED2 (metallophosphoesterase domain containing 2)
- NPIPB3 (nuclear pore complex interacting protein family member B3)
- PCNA (proliferating cell nuclear antigen)
- PDE8B (phosphodiesterase 8B)
- PPBP (pro-platelet basic protein)
- RCN1 (reticulocalbin 1)
- RGS1 (regulator of G protein signaling 1)
- S100A8 (S100 calcium binding protein A8)
- SERPINE2 (serpin family E member 2)
- SIRT3 (sirtuin 3)
- TBX2 (T-box transcription factor 2)
- TGFBR2 (transforming growth factor beta receptor 2)
- VAMP8 (vesicle associated membrane protein 8)

Decreased expression (30):
ADCY1 AGL APOD CCNE2 CDC25A CPB1 CXADR CXCL14 DEGS1 FABP4 FN1 GMNN GPNMB GRB7 HSPA8 IFI6 KLK10 KLK6 MAB21L1 MAP7 MAPK6 NNMT OXA1L SLC75A1 SNAP25
SPP1 STMN2 TM4SF1 TOX3 WDR76
